Organism: Homo sapiens
Source: Harmonizome dataset Carcinogenome Chemical Perturbation Carcinogenicity Signatures
Set type: small molecule perturbation
Association: gene-small molecule perturbation associations by differential expression of gene following small molecule perturbation
Measurement: gene expression by L1000 assay

Increased expression (5):
- RELB (RELB proto-oncogene, NF-kB subunit)
- EVL (Enah/Vasp-like)
- ZNF589 (zinc finger protein 589)
- PCDHB11 (protocadherin beta 11)
- IQGAP2 (IQ motif containing GTPase activating protein 2)

Decreased expression (15):
- S100A8 (S100 calcium binding protein A8)
- GFPT1 (glutamine--fructose-6-phosphate transaminase 1)
- NLRP4 (NLR family pyrin domain containing 4)
- PSMD10 (proteasome 26S subunit, non-ATPase 10)
- YME1L1 (YME1 like 1 ATPase)
- STK38 (serine/threonine kinase 38)
- ALDH7A1 (aldehyde dehydrogenase 7 family member A1)
- KRT14 (keratin 14)
- RND3 (Rho family GTPase 3)
- MSMO1 (methylsterol monooxygenase 1)
- WDR37 (WD repeat domain 37)
- MUC6 (mucin 6, oligomeric mucus/gel-forming (gene/pseudogene))
- DCN (decorin)
- SERTAD2 (SERTA domain containing 2)
- KRT19 (keratin 19)

Gene list: CRCGN015_MCF10A_48H:E14
bisphenol-a 33.32 um perturbation at 48 h in MCF10A (Carcinogenome)
